# HDHD5

Organism: Homo sapiens
Source: CM4AI KOLF21J CRISPRi Gene Perturbation Atlas, Harmonizome

Up-regulated genes (208):
CENPO, ASAH2, LHFPL7, SP5, ZNF256, RFPL1, SIRT3, PRRT1, KGD4, CARNS1, SDR16C5, ERVW-1, LRRC31, LOC128125816, HMX3, GP1BB, LRRC63, ATP10B, MTG2, ZNF793, DAW1, DCBLD2, RSPH10B, AWAT1, YTHDF3,
CHCT1, FNDC7, SIM1, SUMO3, LIPA, CAMP, HBB, NXNL1, CXCL16, COL20A1, TREM2, MAP3K19, CCN5, AGAP6, PTAFR, RAB40AL, APOC1, PITX3, BTN1A1, BHLHA9, TMEM182, ZSWIM4, WNT7A, HTR1E, TDRD1,
GRIA2, TEX36, MMP1, KRT78, IQCF3, MT1A, C11orf58, PTPRC, SMIM22, SSTR1, RFPL2, ZNF133, CD34, EFCAB3, SCNN1B, ZG16, HMGXB3, MYO1G, SNW1, SCAI, CD19, SPACA7, EBI3, SVOP, SLC25A41,
CLEC14A, CA5A, RHOJ, ANKRD2, VCAM1, APOBEC3A, ACSM1, SLC44A1, CIMIP3, KLF2, SLC22A13, RUMY1, GPR37L1, CABCOCO1, OR2B6, CHRNB3, NCF1, TESPA1, SIGLEC10, CD53, TRMT1, GOLGA6D, CFAP54, MDFI, TYROBP,
SLC4A1, SLC30A4, HSH2D, SIGLEC15, PRR35, TPPP2, SLC22A16, PITPNM1, SLC66A1, MAP6, RDH8, GPBAR1, TEX12, C2orf66, OXA1L, OR51I2, TM4SF20, TMEM273, FFAR2, SACK1A, GBP1, CA6, OR2L13, TMPRSS11F, UGGT2,
TNFAIP3, GOLGA6B, KCTD9, RTN4, FSHR, ART1, AMBP, CLEC19A, RERGL, ATOH7, LYG2, C5orf52, LTB, ABCA10, KCNJ8, NOTO, LENG8, RHAG, CDKL1, PRPH2, TAF9B, MRPL41, UAP1L1, ASGR2, PRSS33,
LCN10, CRYBB2, NECTIN4, IFITM1, LST1, ST6GALNAC3, TRIM60, VAV1, STARD6, COPZ2, LAMA1, BOLL, VMO1, TROAP, VPS37D, WNT8B, SERPINE3, ZNF641, XPNPEP2, CAMK2B, THTPA, ACP4, PAN2, ZNF484, TMEM52B,
NT5DC3, SERPINB3, LILRA6, NANOGNB, DNAAF8, BTC, DEFB4A, CXCR5, ZNF534, SYNPO, SIX2, HTD2, SH2D7, PSG7, INO80B, EYS, GNG5B, NAA11, PARP3, PSG1, TACR2, WWOX, HES3, MSMB, NPPA,
GLRA1, C1orf87, PDK4, RNF222, TMEM158, LRTM3, LAIR1, INHBB
